# Dapagliflozin_SNU-423

Organism: Homo sapiens
Source: Harmonizome dataset Tahoe Therapeutics Tahoe 100M Perturbation Atlas
Set type: drug perturbation
Association: gene-drug perturbation associations by differential expression of gene following drug perturbation
Measurement: gene expression by RNA-seq

Dapagliflozin perturbation in SNU-423 cell line (Tahoe Therapeutics)

Increased expression (100):
SOD2, FN1, FNDC3B, TRIO, EEF2, MYH9, DCBLD2, HIF1A, ELL2, PHLDB2, NAV2, JMJD1C, SMAD3, SPTBN1, TENT5A, OGA, MSN, UGCG, LAMP2, ATXN1, SFTPA2, SPAG9, MYOF, USP9X, PPARD,
TNIP1, FLNB, MKI67, VCL, COL6A3, ITGB1, DST, ANLN, UBA6, ZNF292, SPARC, GBE1, PLOD2, TNS3, FNIP1, APP, FLNA, HELZ, P4HA1, EDIL3, PDE10A, WTAP, TOP2A, PRELID2, TSC22D2,
PTK2, ABCA1, FRMD5, PRKCSH, HIVEP2, ARRDC3, GSK3B, SBF2, DIAPH3, CKAP5, ZFAND3, RUNX1, CENPF, LCOR, SDC4, ZNF451, TGFB2, NR3C1, TPX2, ATP13A3, DSCAM, HUWE1, FHIP1A, VCAN, ITCH,
VMP1, ARHGAP29, MBNL1, KMT2E, MBNL2, MAP4, PABPC1, CNNM2, RLF, EPB41L2, AHR, RNF24, XPO1, BCAR3, WWTR1, ANKIB1, NRIP1, UBE2H, PHIP, AKAP13, KIF13A, NHS, MLLT10, TGM2, TBL1XR1

Decreased expression (100):
- VIM (vimentin)
- IGFBP3 (insulin like growth factor binding protein 3)
- AKAP12 (A-kinase anchoring protein 12)
- HLA-B (major histocompatibility complex, class I, B)
- IER3 (immediate early response 3)
- TPT1 (tumor protein, translationally-controlled 1)
- HSP90B1 (heat shock protein 90 beta family member 1)
- MARCKS (myristoylated alanine rich protein kinase C substrate)
- IQCJ-SCHIP1 (IQCJ-SCHIP1 readthrough)
- HSPA5 (heat shock protein family A (Hsp70) member 5)
- PAPPA (pappalysin 1)
- FTL (ferritin light chain)
- TMSB10 (thymosin beta 10)
- LDHA (lactate dehydrogenase A)
- RPS6 (ribosomal protein S6)
- BTG1 (BTG anti-proliferation factor 1)
- ZMYND8 (zinc finger MYND-type containing 8)
- GAPDH (glyceraldehyde-3-phosphate dehydrogenase)
- MT2A (metallothionein 2A)
- CDH13 (cadherin 13)
- SLC38A1 (solute carrier family 38 member 1)
- RPS12 (ribosomal protein S12)
- AGAP1 (ArfGAP with GTPase domain, ankyrin repeat and PH domain 1)
- SQSTM1 (sequestosome 1)
- HLA-A (major histocompatibility complex, class I, A)
- RPS8 (ribosomal protein S8)
- FTH1 (ferritin heavy chain 1)
- ADM (adrenomedullin)
- RPL23 (ribosomal protein L23)
- GNAS (GNAS complex locus)
- RPL35A (ribosomal protein L35a)
- TMSB4X (thymosin beta 4 X-linked)
- RPL37A (ribosomal protein L37a)
- PTMA (prothymosin alpha)
- EGR1 (early growth response 1)
- RPL9 (ribosomal protein L9)
- RPLP1 (ribosomal protein lateral stalk subunit P1)
- IFI16 (interferon gamma inducible protein 16)
- ARL4C (ARF like GTPase 4C)
- RPL36A (ribosomal protein L36a)
- HMGA2 (high mobility group AT-hook 2)
- GLIS3 (GLIS family zinc finger 3)
- LOC102724023 (glutamine amidotransferase class 1 domain containing 3B)
- NAP1L1 (nucleosome assembly protein 1 like 1)
- EIF1 (eukaryotic translation initiation factor 1)
- IFITM3 (interferon induced transmembrane protein 3)
- RPLP2 (ribosomal protein lateral stalk subunit P2)
- P4HB (prolyl 4-hydroxylase subunit beta)
- RPL26 (ribosomal protein L26)
- PNRC1 (proline rich nuclear receptor coactivator 1)
- B2M (beta-2-microglobulin)
- TPM4 (tropomyosin 4)
- EGFR (epidermal growth factor receptor)
- RAI14 (retinoic acid induced 14)
- ARFGAP3 (ARF GTPase activating protein 3)
- RPS13 (ribosomal protein S13)
- TCEAL4 (transcription elongation factor A like 4)
- LRRFIP1 (LRR binding FLII interacting protein 1)
- BASP1 (brain abundant membrane attached signal protein 1)
- ZFP36L1 (ZFP36 like 1 zinc finger CCCH-type)
- RPS24 (ribosomal protein S24)
- IRF2BP2 (interferon regulatory factor 2 binding protein 2)
- ENO1 (enolase 1)
- PLIN2 (perilipin 2)
- KRT19 (keratin 19)
- GDF15 (growth differentiation factor 15)
- CLMP (CXADR like cell adhesion molecule)
- LOX (lysyl oxidase)
- RND3 (Rho family GTPase 3)
- TMEM132D (transmembrane protein 132D)
- KPNB1 (karyopherin subunit beta 1)
- RABGEF1 (RAB guanine nucleotide exchange factor 1)
- IFI6 (interferon alpha inducible protein 6)
- RPS19 (ribosomal protein S19)
- FRMD4A (FERM domain containing 4A)
- RPL37 (ribosomal protein L37)
- CANX (calnexin)
- ISG15 (ISG15 ubiquitin like modifier)
- RPL27A (ribosomal protein L27a)
- RPS27A (ribosomal protein S27a)
- GRIN2A (glutamate ionotropic receptor NMDA type subunit 2A)
- BNIP3 (BCL2 interacting protein 3)
- ATF4 (activating transcription factor 4)
- CAVIN1 (caveolae associated protein 1)
- JUN (Jun proto-oncogene, AP-1 transcription factor subunit)
- RPL12 (ribosomal protein L12)
- ACTG1 (actin gamma 1)
- INHBA (inhibin subunit beta A)
- SAMD3 (sterile alpha motif domain containing 3)
- LOC112694756 (uncharaterized LOC112694756)
- RPL38 (ribosomal protein L38)
- RACK1 (receptor for activated C kinase 1)
- NRN1 (neuritin 1)
- P4HA2 (prolyl 4-hydroxylase subunit alpha 2)
- CXCL8 (C-X-C motif chemokine ligand 8)
- SOX5 (SRY-box transcription factor 5)
- RPL31 (ribosomal protein L31)
- TCEAL9 (transcription elongation factor A like 9)
- RRBP1 (ribosome binding protein 1)
- CD44 (CD44 molecule (IN blood group))
